Signature: VERAPAMIL
Species: Homo sapiens
Database: PTMsigDB
Category: sites that change under a drug in P100 assays

Proteins with sites that go up (103):
- EDC3 (enhancer of mRNA decapping 3): S161 up
- NCAPH (non-SMC condensin I complex subunit H): S81 up
- ANP32A (acidic nuclear phosphoprotein 32 family member A): S17 up
- NUMA1 (nuclear mitotic apparatus protein 1): T2106 up
- SF3B2 (splicing factor 3b subunit 2): S309 up
- PPHLN1 (periphilin 1): S205 up
- RBM7 (RNA binding motif protein 7): S136 up
- NOM1 (nucleolar protein with MIF4G domain 1): S139 up
- EEF2 (eukaryotic translation elongation factor 2): T57 up
- RPS6KA4 (ribosomal protein S6 kinase A4): S745 up
- NUP107 (nucleoporin 107): T46 up
- PRP4K (pre-mRNA processing factor kinase PRP4K): Y849 up
- GIGYF2 (GRB10 interacting GYF protein 2): S30 up
- HUWE1 (HECT, UBA and WWE domain containing E3 ubiquitin protein ligase 1): S1084 up
- TRAFD1 (TRAF-type zinc finger domain containing 1): S327 up
- RALBP1 (ralA binding protein 1): S645 up
- SETX (senataxin): S1366 up
- EDC4 (enhancer of mRNA decapping 4): S844 up
- NOLC1 (nucleolar and coiled-body phosphoprotein 1): S538 up
- NCOR1 (nuclear receptor corepressor 1): S1322 up
- MAP1A (microtubule associated protein 1A): S1172 up
- SLC4A1AP (solute carrier family 4 member 1 adaptor protein): S82 up
- ANLN (anillin, actin binding protein): S927 up
- LEMD2 (LEM domain nuclear envelope protein 2): S499 up
- NPM1 (nucleophosmin 1): T199 up; S254 up; S260 up
- MAP1S (microtubule associated protein 1S): S731 up
- ACACA (acetyl-CoA carboxylase alpha): S80 up
- PDS5B (PDS5 cohesin associated factor B): S1383 up
- IGF2R (insulin like growth factor 2 receptor): S2484 up
- MARCKSL1 (MARCKS like 1): S36 up
- RPS8 (ribosomal protein S8): T130 up
- HNRNPU (heterogeneous nuclear ribonucleoprotein U): S26 up
- DTNA (dystrobrevin alpha): S662 up
- SIK2 (salt inducible kinase 2): S587 up
- UBTF (upstream binding transcription factor): S389 up
- ZC3HC1 (zinc finger C3HC-type containing 1): S370 up
- AHNAK (AHNAK nucleoprotein): S3412 up; S5552 up; T3366 up; T4100 up; T4766 up
- ZC3H13 (zinc finger CCCH-type containing 13): S1208 up
- SREK1 (splicing regulatory glutamic acid and lysine rich protein 1): T363 up
- UBAP2 (ubiquitin associated protein 2): S473 up
- LMNB1 (lamin B1): S23 up; S391 up
- STIM1 (stromal interaction molecule 1): S608 up
- SMARCA4 (SWI/SNF related BAF chromatin remodeling complex subunit ATPase 4): S1417 up
- PHF3 (PHD finger protein 3): S1898 up
- NOC2L (NOC2 like nucleolar associated transcriptional repressor): S56 up
- TACC1 (transforming acidic coiled-coil containing protein 1): S10 up
- TP53 (tumor protein p53): S392 up
- SAFB2 (scaffold attachment factor B2): S444 up
- PIMREG (PICALM interacting mitotic regulator): T74 up
- CEP131 (centrosomal protein 131): S47 up
- MEIS1 (Meis homeobox 1): S196 up
- PRRC2C (proline rich coiled-coil 2C): S1013 up
- CWC22 (CWC22 spliceosome associated protein): S829 up
- LARP1 (La ribonucleoprotein 1, translational regulator): S824 up
- HRC (histidine rich calcium binding protein): S221 up
- SEPTIN9 (septin 9): S85 up
- YY1 (YY1 transcription factor): T348 up
- TRIM47 (tripartite motif containing 47): S588 up
- KIFAP3 (kinesin associated protein 3): S60 up
- INTS10 (integrator complex subunit 10): S231 up
- SURF6 (surfeit 6): S74 up
- PHLDB1 (pleckstrin homology like domain family B member 1): S563 up
- CDCA3 (cell division cycle associated 3): S29 up
- FOXN3 (forkhead box N3): S448 up
- YY2 (YY2 transcription factor): T306 up
- PFKFB3 (6-phosphofructo-2-kinase/fructose-2,6-biphosphatase 3): S461 up
- SMAD1 (SMAD family member 1): S132 up
- ZZEF1 (zinc finger ZZ-type and EF-hand domain containing 1): S1540 up
- INF2 (inverted formin 2): S1229 up
- SLC9A1 (solute carrier family 9 member A1): S693 up
- PPP1R35 (protein phosphatase 1 regulatory subunit 35): S52 up
- LRRC41 (leucine rich repeat containing 41): T327 up
- JUND (JunD proto-oncogene, AP-1 transcription factor subunit): S100 up
- WRNIP1 (WRN helicase interacting protein 1): S65 up
- MKI67 (marker of proliferation Ki-67): S2223 up
- OSBPL10 (oxysterol binding protein like 10): S223 up
- BUB1B (BUB1 mitotic checkpoint serine/threonine kinase B): S543 up
- LUC7L2 (LUC7 like 2, pre-mRNA splicing factor): S347 up
- MDC1 (mediator of DNA damage checkpoint 1): S168 up
- TSC2 (TSC complex subunit 2): S1411 up
- CDK17 (cyclin dependent kinase 17): S180 up
- HP1BP3 (heterochromatin protein 1 binding protein 3): T51 up
- OPTN (optineurin): S526 up
- SIN3A (SIN3 transcription regulator family member A): S860 up
- RANBP2 (RAN binding protein 2): S781 up
- ZC3H18 (zinc finger CCCH-type containing 18): S487 up
- MYO18B (myosin XVIIIB): S2495 up
- PPFIBP1 (PPFIB scaffold protein 1): S37 up
- DGCR8 (DGCR8 microprocessor complex subunit): S95 up
- CTCF (CCCTC-binding factor): T374 up
- ERRFI1 (ERBB receptor feedback inhibitor 1): S461 up
- CDK11B (cyclin dependent kinase 11B): S713 up
- HNRNPLL (heterogeneous nuclear ribonucleoprotein L like): S68 up
- PTGES3 (prostaglandin E synthase 3): S113 up
- CD2AP (CD2 associated protein): S510 up
- SETD2 (SET domain containing 2, histone lysine methyltransferase): S624 up
- PPP1R12A (protein phosphatase 1 regulatory subunit 12A): S995 up
- PKP3 (plakophilin 3): S238 up
- MAP4 (microtubule associated protein 4): S825 up
- HSPB1 (heat shock protein family B (small) member 1): S15 up; S78 up
- SMARCA5 (SNF2 related chromatin remodeling ATPase 5): S116 up
- RIPK1 (receptor interacting serine/threonine kinase 1): S320 up
- DMXL2 (Dmx like 2): S1857 up

Proteins with sites that go down (46):
- ABI1 (abl interactor 1): S225 down
- ATXN1L (ataxin 1 like): S615 down
- BCR (BCR activator of RhoGEF and GTPase): S215 down
- CCS (copper chaperone for superoxide dismutase): S267 down
- CDC42EP4 (CDC42 effector protein 4): S292 down
- CEP170 (centrosomal protein 170): S838 down; S971 down
- CSNK2B (casein kinase 2 beta): S209 down
- CTNND1 (catenin delta 1): T310 down
- CTTN (cortactin): T401 down
- DCAF1 (DDB1 and CUL4 associated factor 1): S255 down
- DES (desmin): S432 down
- DTD1 (D-aminoacyl-tRNA deacylase 1): S197 down
- DTL (denticleless E3 ubiquitin protein ligase adapter): T429 down
- EXPH5 (exophilin 5): S1821 down
- FAM111A (FAM111 trypsin like peptidase A): S62 down
- GSK3A (glycogen synthase kinase 3 alpha): Y279 down
- H1-3 (H1.3 linker histone, cluster member): T147 down
- HMGN2 (high mobility group nucleosomal binding domain 2): S29 down
- IRS1 (insulin receptor substrate 1): S629 down
- JCAD (junctional cadherin 5 associated): S885 down
- LARP7 (La ribonucleoprotein 7, transcriptional regulator): S261 down
- LMNA (lamin A/C): S22 down
- LRCH4 (leucine rich repeats and calponin homology domain containing 4): S432 down
- MYH9 (myosin heavy chain 9): S1943 down
- NAB2 (NGFI-A binding protein 2): S479 down
- NONO (non-POU domain containing octamer binding): T15 down
- NPHP4 (nephrocystin 4): S142 down
- NUMBL (NUMB like endocytic adaptor protein): S224 down
- PA2G4 (proliferation-associated 2G4): S2 down
- PACS2 (phosphofurin acidic cluster sorting protein 2): S453 down
- PGM1 (phosphoglucomutase 1): S117 down
- PKN1 (protein kinase N1): S495 down
- PKN2 (protein kinase N2): S497 down
- PLIN3 (perilipin 3): S241 down
- RBM15B (RNA binding motif protein 15B): S562 down
- RGS3 (regulator of G protein signaling 3): S943 down
- RPL29 (ribosomal protein L29): S158 down
- SCYL2 (SCY1 like pseudokinase 2): S677 down
- SRRM1 (serine and arginine repetitive matrix 1): S638 down
- SRRM2 (serine/arginine repetitive matrix 2): S1987 down; S924 down
- TERF2IP (TERF2 interacting protein): S203 down
- TJP2 (tight junction protein 2): S1159 down
- TNRC6B (trinucleotide repeat containing adaptor 6B): S1816 down
- TP53BP1 (tumor protein p53 binding protein 1): S525 down
- VASP (vasodilator stimulated phosphoprotein): S239 down
- ZFP36L2 (ZFP36 like 2 zinc finger CCCH-type): S490 down

Proteins with sites that go both ways (5):
- ACIN1 (apoptotic chromatin condensation inducer 1): S216 down; S710 up
- BCLAF1 (BCL2 associated transcription factor 1): S268 up; S648 down
- CDC25B (cell division cycle 25B): S375 down; S249 up
- MLLT1 (MLLT1 super elongation complex subunit): S292 up; S475 down
- PLEC (plectin): S21 up; S4382 down
